# trichostatin A-413

Organism: Homo sapiens
Source: Harmonizome dataset CMAP Signatures of Differentially Expressed Genes for Small Molecules
Set type: small molecule perturbation
Association: gene-small molecule associations by differential expression of gene following small molecule perturbation
Measurement: gene expression by microarray

Increased expression (98):
- ABCC9 (ATP binding cassette subfamily C member 9)
- ACSBG1 (acyl-CoA synthetase bubblegum family member 1)
- ADGRE5 (adhesion G protein-coupled receptor E5)
- AGTR2 (angiotensin II receptor type 2)
- AHNAK2 (AHNAK nucleoprotein 2)
- ALDH4A1 (aldehyde dehydrogenase 4 family member A1)
- APOC1 (apolipoprotein C1)
- AQP3 (aquaporin 3 (Gill blood group))
- ATP1A2 (ATPase Na+/K+ transporting subunit alpha 2)
- ATXN8OS (ATXN8 opposite strand lncRNA)
- BAZ2A (bromodomain adjacent to zinc finger domain 2A)
- BMAL1 (basic helix-loop-helix ARNT like 1)
- BTN2A1 (butyrophilin subfamily 2 member A1)
- BTRC (beta-transducin repeat containing E3 ubiquitin protein ligase)
- CAPZB (capping actin protein of muscle Z-line subunit beta)
- CASP10 (caspase 10)
- CCPG1 (cell cycle progression 1)
- CDH22 (cadherin 22)
- CHST12 (carbohydrate sulfotransferase 12)
- CNGB3 (cyclic nucleotide gated channel subunit beta 3)
- CYP46A1 (cytochrome P450 family 46 subfamily A member 1)
- DCAF1 (DDB1 and CUL4 associated factor 1)
- DENND3 (DENN domain containing 3)
- DHRS2 (dehydrogenase/reductase 2)
- DIXDC1 (DIX domain containing 1)
- DLX2 (distal-less homeobox 2)
- DNAJC12 (DnaJ heat shock protein family (Hsp40) member C12)
- DOP1A (DOP1 leucine zipper like protein A)
- DTNB (dystrobrevin beta)
- EPOR (erythropoietin receptor)
- FBXL2 (F-box and leucine rich repeat protein 2)
- FGD6 (FYVE, RhoGEF and PH domain containing 6)
- FN1 (fibronectin 1)
- FYN (FYN proto-oncogene, Src family tyrosine kinase)
- GFOD2 (Gfo/Idh/MocA-like oxidoreductase domain containing 2)
- GLRX (glutaredoxin)
- GM2A (ganglioside GM2 activator)
- GP2 (glycoprotein 2)
- GSK3A (glycogen synthase kinase 3 alpha)
- H2AC13 (H2A clustered histone 13)
- HAAO (3-hydroxyanthranilate 3,4-dioxygenase)
- HCFC1R1 (host cell factor C1 regulator 1)
- HEMK1 (HemK methyltransferase 1, mitochondrial release factors N(5)-glutamine)
- HTR4 (5-hydroxytryptamine receptor 4)
- IGFBP3 (insulin like growth factor binding protein 3)
- IKZF1 (IKAROS family zinc finger 1)
- ING1 (inhibitor of growth family member 1)
- KIF5C (kinesin family member 5C)
- KIFAP3 (kinesin associated protein 3)
- KIR3DL3 (killer cell immunoglobulin like receptor, three Ig domains and long cytoplasmic tail 3)
- KLHL25 (kelch like family member 25)
- KREMEN2 (kringle containing transmembrane protein 2)
- LRRC14 (leucine rich repeat containing 14)
- MAP1B (microtubule associated protein 1B)
- MAP4K1 (mitogen-activated protein kinase kinase kinase kinase 1)
- MBNL2 (muscleblind like splicing regulator 2)
- MCOLN1 (mucolipin TRP cation channel 1)
- MFSD11 (major facilitator superfamily domain containing 11)
- MITF (melanocyte inducing transcription factor)
- MVK (mevalonate kinase)
- MYO9B (myosin IXB)
- NADK (NAD kinase)
- NSD3 (nuclear receptor binding SET domain protein 3)
- OPTN (optineurin)
- OR7E156P (olfactory receptor family 7 subfamily E member 156 pseudogene)
- PDHA2 (pyruvate dehydrogenase E1 subunit alpha 2)
- PLA2G4C (phospholipase A2 group IVC)
- PTGS1 (prostaglandin-endoperoxide synthase 1)
- RAB29 (RAB29, member RAS oncogene family)
- RAB3A (RAB3A, member RAS oncogene family)
- RAB40B (RAB40B, member RAS oncogene family)
- SAT1 (spermidine/spermine N1-acetyltransferase 1)
- SERPINI1 (serpin family I member 1)
- SLC30A1 (solute carrier family 30 member 1)
- SLC39A2 (solute carrier family 39 member 2)
- SLC46A3 (solute carrier family 46 member 3)
- SLC9A5 (solute carrier family 9 member A5)
- SPTBN5 (spectrin beta, non-erythrocytic 5)
- STAB2 (stabilin 2)
- STAC (SH3 and cysteine rich domain)
- STAT3 (signal transducer and activator of transcription 3)
- TBX5 (T-box transcription factor 5)
- TESMIN (testis expressed metallothionein like protein)
- TMEM242 (transmembrane protein 242)
- TMEM70 (transmembrane protein 70)
- TMF1 (TATA element modulatory factor 1)
- TNIK (TRAF2 and NCK interacting kinase)
- TP63 (tumor protein p63)
- TPMT (thiopurine S-methyltransferase)
- TRAK1 (trafficking kinesin protein 1)
- TRIM2 (tripartite motif containing 2)
- TUBB2A (tubulin beta 2A class IIa)
- UBOX5 (U-box domain containing 5)
- ULBP2 (UL16 binding protein 2)
- VARS1 (valyl-tRNA synthetase 1)
- ZCCHC24 (zinc finger CCHC-type containing 24)
- ZDHHC11 (zDHHC palmitoyltransferase 11)
- ZNF365 (zinc finger protein 365)

Decreased expression (99):
- ACKR3 (atypical chemokine receptor 3)
- ADNP (activity dependent neuroprotector homeobox)
- ALDH1A3 (aldehyde dehydrogenase 1 family member A3)
- AQP8 (aquaporin 8)
- ARHGEF5 (Rho guanine nucleotide exchange factor 5)
- ASPSCR1 (ASPSCR1 tether for SLC2A4, UBX domain containing)
- ATP9A (ATPase phospholipid transporting 9A)
- AXIN1 (axin 1)
- BAGE (B melanoma antigen)
- BRINP3 (BMP/retinoic acid inducible neural specific 3)
- C11orf68 (chromosome 11 open reading frame 68)
- C1QTNF1 (C1q and TNF related 1)
- CBFA2T3 (CBFA2/RUNX1 partner transcriptional co-repressor 3)
- CCNL2 (cyclin L2)
- CD38 (CD38 molecule)
- CD5 (CD5 molecule)
- CNP (2',3'-cyclic nucleotide 3' phosphodiesterase)
- CROT (carnitine O-octanoyltransferase)
- CTDSP1 (CTD small phosphatase 1)
- DAGLA (diacylglycerol lipase alpha)
- DBF4 (DBF4-CDC7 kinase regulatory subunit)
- DKK1 (dickkopf Wnt signaling pathway inhibitor 1)
- DLEU2 (deleted in lymphocytic leukemia 2)
- DYNC1LI1 (dynein cytoplasmic 1 light intermediate chain 1)
- DYSF (dysferlin)
- EPN3 (epsin 3)
- FANCF (FA complementation group F)
- FASTKD5 (FASTK mitochondrial RNA regulator 5)
- FJX1 (four-jointed box kinase 1)
- FKBPL (FKBP prolyl isomerase like)
- FOXC1 (forkhead box C1)
- GAB2 (GRB2 associated binding protein 2)
- GALNT14 (polypeptide N-acetylgalactosaminyltransferase 14)
- GATC (glutamyl-tRNA amidotransferase subunit C)
- GCNT1 (glucosaminyl (N-acetyl) transferase 1)
- GTF2I (general transcription factor IIi)
- GTPBP2 (GTP binding protein 2)
- HMGB3P1 (high mobility group box 3 pseudogene 1)
- HSD17B3 (hydroxysteroid 17-beta dehydrogenase 3)
- INHBB (inhibin subunit beta B)
- IRX5 (iroquois homeobox 5)
- KEAP1 (kelch like ECH associated protein 1)
- LRFN4 (leucine rich repeat and fibronectin type III domain containing 4)
- LY6G5C (lymphocyte antigen 6 family member G5C)
- MACROH2A2 (macroH2A.2 histone)
- MCM9 (minichromosome maintenance 9 homologous recombination repair factor)
- MYC (MYC proto-oncogene, bHLH transcription factor)
- NFE2L2 (NFE2 like bZIP transcription factor 2)
- NMI (N-myc and STAT interactor)
- NMU (neuromedin U)
- NSD1 (nuclear receptor binding SET domain protein 1)
- NUDT15 (nudix hydrolase 15)
- ODAD2 (outer dynein arm docking complex subunit 2)
- P2RX5 (purinergic receptor P2X 5)
- PEX12 (peroxisomal biogenesis factor 12)
- PFAS (phosphoribosylformylglycinamidine synthase)
- PHF11 (PHD finger protein 11)
- PIGK (phosphatidylinositol glycan anchor biosynthesis class K)
- PISD (phosphatidylserine decarboxylase)
- POGK (pogo transposable element derived with KRAB domain)
- POMT2 (protein O-mannosyltransferase 2)
- PPRC1 (PPARG related coactivator 1)
- PRMT3 (protein arginine methyltransferase 3)
- PRRG3 (proline rich and Gla domain 3)
- PSMB10 (proteasome 20S subunit beta 10)
- PTBP2 (polypyrimidine tract binding protein 2)
- RAPGEFL1 (Rap guanine nucleotide exchange factor like 1)
- RASGRP1 (RAS guanyl releasing protein 1)
- RFTN1 (raftlin, lipid raft linker 1)
- RNASEL (ribonuclease L)
- RNF208 (ring finger protein 208)
- RNF220 (ring finger protein 220)
- RPRD2 (regulation of nuclear pre-mRNA domain containing 2)
- SEMA4C (semaphorin 4C)
- SERPINF1 (serpin family F member 1)
- SERPINH1 (serpin family H member 1)
- SLC10A3 (solute carrier family 10 member 3)
- SLC16A2 (solute carrier family 16 member 2)
- SREK1 (splicing regulatory glutamic acid and lysine rich protein 1)
- SUSD4 (sushi domain containing 4)
- SYT13 (synaptotagmin 13)
- TGFBRAP1 (transforming growth factor beta receptor associated protein 1)
- TGIF1 (TGFB induced factor homeobox 1)
- TMEM9B (TMEM9 domain family member B)
- TNS2 (tensin 2)
- TOMM22 (translocase of outer mitochondrial membrane 22)
- TRIM8 (tripartite motif containing 8)
- UBTF (upstream binding transcription factor)
- VPS35L (VPS35 endosomal protein sorting factor like)
- XBP1 (X-box binding protein 1)
- YAP1 (Yes1 associated transcriptional regulator)
- ZFP36 (ZFP36 zinc finger CCCH-type)
- ZIC1 (Zic family zinc finger 1)
- ZMIZ1 (zinc finger MIZ-type containing 1)
- ZNF140 (zinc finger protein 140)
- ZNF146 (zinc finger protein 146)
- ZNF286A (zinc finger protein 286A)
- ZNF672 (zinc finger protein 672)
- ZNHIT2 (zinc finger HIT-type containing 2)
